Gene list: CPC012 ASC 24H-BRD-A19248578-10.0
Species: Homo sapiens
Database: Enrichr library LINCS L1000 Chem Pert
Set type: genes differentially expressed after treatment with a drug or compound
Resource: https://clue.io/

Up-regulated or higher (57):
- ADCYAP1 (adenylate cyclase activating polypeptide 1)
- AHCYL2 (adenosylhomocysteinase like 2)
- APRT (adenine phosphoribosyltransferase)
- ATP2A3 (ATPase sarcoplasmic/endoplasmic reticulum Ca2+ transporting 3)
- BMP3 (bone morphogenetic protein 3)
- CACNA1F (calcium voltage-gated channel subunit alpha1 F)
- CD40 (CD40 molecule)
- CDC25B (cell division cycle 25B)
- CEP164 (centrosomal protein 164)
- CFH (complement factor H)
- COMT (catechol-O-methyltransferase)
- CTNNAL1 (catenin alpha like 1)
- CTNND2 (catenin delta 2)
- CYP1A2 (cytochrome P450 family 1 subfamily A member 2)
- DDX23 (DEAD-box helicase 23)
- DEXI (Dexi homolog)
- DHRS12 (dehydrogenase/reductase 12)
- DICER1 (dicer 1, ribonuclease III)
- DPM2 (dolichyl-phosphate mannosyltransferase subunit 2, regulatory)
- ERG28 (ergosterol biosynthesis 28 homolog)
- ESYT1 (extended synaptotagmin 1)
- ETAA1 (ETAA1 activator of ATR kinase)
- FAM107A (family with sequence similarity 107 member A)
- FBXO24 (F-box protein 24)
- FZD1 (frizzled class receptor 1)
- GSDME (gasdermin E)
- HMGXB4 (HMG-box containing 4)
- HOXD3 (homeobox D3)
- HSPG2 (heparan sulfate proteoglycan 2)
- HSPH1 (heat shock protein family H (Hsp110) member 1)
- HUS1 (HUS1 checkpoint clamp component)
- ICAM3 (intercellular adhesion molecule 3)
- IFT81 (intraflagellar transport 81)
- IGHM (immunoglobulin heavy constant mu)
- IL12A (interleukin 12A)
- INHBE (inhibin subunit beta E)
- INPP5D (inositol polyphosphate-5-phosphatase D)
- ITGB5 (integrin subunit beta 5)
- ITGB6 (integrin subunit beta 6)
- LOXL1 (lysyl oxidase like 1)
- MEST (mesoderm specific transcript)
- MTERF4 (mitochondrial transcription termination factor 4)
- NCK2 (NCK adaptor protein 2)
- NPAS2 (neuronal PAS domain protein 2)
- NR4A1 (nuclear receptor subfamily 4 group A member 1)
- NRF1 (nuclear respiratory factor 1)
- PPT1 (palmitoyl-protein thioesterase 1)
- PRDM5 (PR/SET domain 5)
- PRKG1 (protein kinase cGMP-dependent 1)
- PRLH (prolactin releasing hormone)
- PTK2B (protein tyrosine kinase 2 beta)
- SMC1A (structural maintenance of chromosomes 1A)
- SULT1E1 (sulfotransferase family 1E member 1)
- TASL (TLR adaptor interacting with endolysosomal SLC15A4)
- TCF12 (transcription factor 12)
- TJP3 (tight junction protein 3)
- TMEM267 (transmembrane protein 267)

Down-regulated or lower (81):
- ACAA2 (acetyl-CoA acyltransferase 2)
- ACTB (actin beta)
- ADCY2 (adenylate cyclase 2)
- ADM (adrenomedullin)
- AMIGO2 (adhesion molecule with Ig like domain 2)
- AMMECR1 (AMMECR nuclear protein 1)
- ANXA11 (annexin A11)
- AP3D1 (adaptor related protein complex 3 subunit delta 1)
- APBB2 (amyloid beta precursor protein binding family B member 2)
- APOC4 (apolipoprotein C4)
- ARHGAP25 (Rho GTPase activating protein 25)
- ASGR2 (asialoglycoprotein receptor 2)
- ASRGL1 (asparaginase and isoaspartyl peptidase 1)
- AVEN (apoptosis and caspase activation inhibitor)
- BAD (BCL2 associated agonist of cell death)
- BCLAF1 (BCL2 associated transcription factor 1)
- BCR (BCR activator of RhoGEF and GTPase)
- BUB1 (BUB1 mitotic checkpoint serine/threonine kinase)
- C1orf115 (chromosome 1 open reading frame 115)
- C2CD2 (C2 calcium dependent domain containing 2)
- CACNB1 (calcium voltage-gated channel auxiliary subunit beta 1)
- CAP2 (cyclase associated actin cytoskeleton regulatory protein 2)
- CAPN10 (calpain 10)
- CCDC25 (coiled-coil domain containing 25)
- CCDC30 (coiled-coil domain containing 30)
- CCHCR1 (coiled-coil alpha-helical rod protein 1)
- CCL18 (C-C motif chemokine ligand 18)
- CCL5 (C-C motif chemokine ligand 5)
- CD86 (CD86 molecule)
- CDC14B (cell division cycle 14B)
- CDC27 (cell division cycle 27)
- CDKL1 (cyclin dependent kinase like 1)
- CES3 (carboxylesterase 3)
- CHD7 (chromodomain helicase DNA binding protein 7)
- CHD8 (chromodomain helicase DNA binding protein 8)
- CHRNA4 (cholinergic receptor nicotinic alpha 4 subunit)
- COA1 (cytochrome c oxidase assembly factor 1)
- COPZ1 (coat protein complex I subunit zeta 1)
- CORO1A (coronin 1A)
- CPNE3 (copine 3)
- CRLF2 (cytokine receptor like factor 2)
- CROCC (ciliary rootlet coiled-coil, rootletin)
- DARS1 (aspartyl-tRNA synthetase 1)
- DEGS1 (delta 4-desaturase, sphingolipid 1)
- DSP (desmoplakin)
- DTX2 (deltex E3 ubiquitin ligase 2)
- DUSP3 (dual specificity phosphatase 3)
- EHMT1 (euchromatic histone lysine methyltransferase 1)
- EIF3M (eukaryotic translation initiation factor 3 subunit M)
- ELK4 (ETS transcription factor ELK4)
- ENPP1 (ectonucleotide pyrophosphatase/phosphodiesterase 1)
- ERG (ETS transcription factor ERG)
- ERVMER34-1 (endogenous retrovirus group MER34 member 1, envelope)
- FBXO9 (F-box protein 9)
- GPLD1 (glycosylphosphatidylinositol specific phospholipase D1)
- GRID2 (glutamate ionotropic receptor delta type subunit 2)
- HAGH (hydroxyacylglutathione hydrolase)
- HEY1 (hes related family bHLH transcription factor with YRPW motif 1)
- HTT (huntingtin)
- JMJD7 (jumonji domain containing 7)
- LAGE3 (L antigen family member 3)
- MAIP1 (matrix AAA peptidase interacting protein 1)
- MYL9 (myosin light chain 9)
- NOP14-AS1 (NOP14 antisense RNA 1)
- NRIP1 (nuclear receptor interacting protein 1)
- PIGB (phosphatidylinositol glycan anchor biosynthesis class B)
- PLXND1 (plexin D1)
- POP4 (POP4 ribonuclease P/MRP subunit)
- PSMC4 (proteasome 26S subunit, ATPase 4)
- PTPN21 (protein tyrosine phosphatase non-receptor type 21)
- PYGL (glycogen phosphorylase L)
- RBM15B (RNA binding motif protein 15B)
- RBMXL2 (RBMX like 2)
- RETREG2 (reticulophagy regulator family member 2)
- RRP8 (ribosomal RNA processing 8)
- SLC5A6 (solute carrier family 5 member 6)
- SNCA (synuclein alpha)
- STAT5B (signal transducer and activator of transcription 5B)
- TIMM17B (translocase of inner mitochondrial membrane 17B)
- URI1 (URI1 prefoldin like chaperone)
- YJU2 (YJU2 splicing factor homolog)
